Set: Transmembrane Receptors Encoding Genes Enriched In Astrocytes PMID25186741
Species: Mus musculus
Database: Enrichr library HDSigDB Mouse 2021
Study: PMID:25186741
Set type: gene signatures collected for Huntington's disease research
Resource: https://www.hdinhd.org/

Genes (20):
- Grm3 (glutamate receptor, metabotropic 3)
- Gria2 (glutamate receptor, ionotropic, AMPA2 (alpha 2))
- Tnfrsf19 (tumor necrosis factor receptor superfamily, member 19)
- Plxnb1 (plexin B1)
- F3 (coagulation factor III, tissue factor)
- Ptch1 (patched 1)
- Gpr19 (G protein-coupled receptor 19)
- Itga6 (integrin alpha 6)
- Ednrb (endothelin receptor type B)
- Fgfr2 (fibroblast growth factor receptor 2)
- Gabbr1 (gamma-aminobutyric acid type B receptor subunit 1)
- Gabbr2 (gamma-aminobutyric acid type B receptor subunit 2)
- Ptprz1 (protein tyrosine phosphatase receptor type Z, polypeptide 1)
- Adcyap1r1 (adenylate cyclase activating polypeptide 1 receptor 1)
- Fgfr3 (fibroblast growth factor receptor 3)
- Vcam1 (vascular cell adhesion molecule 1)
- Fgfr1 (fibroblast growth factor receptor 1)
- Dag1 (dystroglycan 1)
- S1pr1 (sphingosine-1-phosphate receptor 1)
- Ntsr2 (neurotensin receptor 2)
